Organism: Homo sapiens
Source: Harmonizome dataset LINCS L1000 CMAP Chemical Perturbation Consensus Signatures
Set type: small molecule perturbation
Association: gene-small molecule associations by differential expression of gene following small molecule perturbation
Measurement: gene expression by L1000 assay

Increased expression (283):
PSMB8, IFNAR1, TBX2, SPOCK2, WFDC1, RAB11FIP1, SPCS3, IDI2-AS1, FOXF2, ATP11B, ETV1, OCRL, PSIP1, RETREG1, FBXO40, TADA2A, TICAM1, MYB, FCHO1, GAS6, RAMP3, NPY6RP, DDIT3, LEF1, TBXT,
MAP3K1, ADGRE1, TBX4, VEZF1, TARBP1, CABYR, ERAP2, GPR4, KCNJ14, GNG4, CCL25, HERC6, MPDZ, BMP7, PTGDR2, TDRKH, TRPV2, SMC6, RIMS3, UBE2Q1, TAP2, ST8SIA1, ING2, MAGEA11, MYO7A,
BCL2, CUL3, PLCL2, AFTPH, EVI5, CNKSR1, CCR2, RALGDS, ITGAE, ZNF467, KRT36, CLCA2, PSMD1, ERC1, ACSL6, TRMT44, VPS50, SEPTIN9, CCT5, BCAN, MGAT4C, CD82, ATP6V0C, CCL15, NLRP3,
CSGALNACT1, CDC16, P2RY14, SYNM, ELOVL2, SP140L, U2AF1, KCNQ1, MYO16, KRT24, ASCC1, COPS7A, PSMB4, PIEZO2, NIPAL3, COQ8A, SLC16A4, NOTCH4, ZKSCAN1, MIR22HG, CYP3A5, IL13RA2, MTERF1, ANK1, DUSP13B,
DNAJC2, IL27RA, ZNF862, NFATC4, PPP1CA, CD27, UBA5, PRNP, HERC2P3, TGM1, SH3TC1, BLNK, GMEB1, NT5C2, CABP5, SLC52A1, NEBL, ID4, PHEX, NCOA3, EPB41L3, PTGIR, CPVL, CEP112, KLHL12,
SLC9A7, DLL3, LCAT, TFAP2C, CHP1, GCC1, ATP8A1, TH, CROT, DUSP22, DCLK2, FCER1A, TDRD1, FXYD5, NEK11, BLVRB, SRSF6, PADI3, CARMIL1, RABEP1, ENTPD4, SLC35A3, NDST2, ART3, CAB39,
GSTA1, PTPN2, NR1H4, LARP7, PRKAA2, THADA, VAV3, CADM1, DIRAS2, LRRC32, ANTXR1, USP2, MAGEA4, CYTH4, RAB5IF, AGFG1, TRIOBP, PSMD4, MUC1, R3HDM1, ARIH1, SPTLC2, SOCS3, MEP1B, SULT2A1,
MAS1, AKR1B10, CALCR, MCF2L, SOX15, SCRG1, DNMBP, HMG20B, PRKD1, RBM47, LILRB1, PDCD6, BNIP2, USP7, KDM2A, VOPP1, LHPP, TRPA1, DEFA5, FXYD3, RRP12, RAPGEF2, MPZ, HBE1, ITGA9,
SPEN, CUX1, EFHD1, SRRM2, TBP, PIK3R4, NEFH, PLEKHO2, CAPZB, HOXA1, DZANK1, SUSD6, LMNA, GPR19, GASK1B, WNT4, TBC1D1, FEZ2, RNF32, HLA-E, ZNF23, NDNF, HLA-F, STUB1, SERTAD2,
BEX1, S100A10, AKAP3, CNGB1, MAGEC2, HNRNPH3, CLCN3, OFD1, CYP17A1, SIRPB1, ROPN1B, PDZK1IP1, BPTF, CHMP3, NAA11, ELP1, TMEM35A, DZIP3, TOP2B, PSMB9, MSH4, SUGCT, ARHGEF28, STAT3, CNNM1,
SIRPG, MPL, CHGB, CDC42SE1, TAS2R3, THNSL1, GYPC, H2BC12, MYNN, ARHGEF9, UBE2H, BHMT2, F5, METTL9, FLRT3, CHPT1, PRUNE1, RNF41, PAK4, DSCR4, GLDC, HLA-G, PMAIP1, KLF4, MTM1,
NUDT4, ACSBG2, CCR8, ZCWPW1, DHX32, DDX60, MSL3, DUOX2

Decreased expression (354):
ZBTB16, TBX1, ERO1A, GSTZ1, P4HTM, MAPK4, EPHA4, DENND1A, DIRAS3, CAPN6, NPEPL1, GLI2, HS3ST2, HINFP, LMO3, NGRN, DLAT, PPARG, SIX5, IDS, CUL9, LHX2, CSRNP3, GPR153, DNMT3A,
GLI3, INHA, CTDSPL, ACOXL, KLHL21, POLE, TSHZ2, EIF3E, SEMA6C, LAMB2, GPR45, PAX7, MRE11, ABCD4, TRAF2, CENPBD2P, BORCS6, CAST, TNMD, GRM5, NME1, NRN1, EVX1, DUS2, CCDC144A,
TIMM22, LTK, DYNC1LI1, SLC1A2, NNAT, MAP3K4, CNDP2, RBM12B, LDB2, CHRNB2, ECHDC1, PCDH7, MRAP, THBS4, TXNL1, CCNB2, CAMLG, ARHGAP26, FABP4, KDM5B, SLC25A38, RAB11FIP5, AXIN1, ABHD6, SYN3,
WSB1, PHAF1, ICAM5, CHRND, SPTBN4, ZPR1, THAP11, SNX11, SOX2, RALA, HARS1, CYSLTR1, STAP2, ACBD4, DGKQ, FZD4, KCNB2, DFFB, NUSAP1, ALDH6A1, GATM, OR1E1, BCAT1, WASF1, RUNX1T1,
DPAGT1, DOHH, MACROH2A1, MTHFD1, GNG12, ANGPTL4, ZNF250, CD33, NAGLU, EPHB2, MTNR1A, PLA2G12A, IARS2, UBR7, CSN1S1, CELF1, PTCH2, PRC1, GALR2, H2BC15, POGLUT2, HROB, FLRT2, IGSF9B, CHKA,
VEGFD, TMC7, CDKL2, SLC7A10, NKX2-2, SEPTIN10, IL13, NOX5, NKAPD1, PRPH2, ENOX1, EDA, DCLK1, SHC3, PLAAT3, TAC1, TMEM63A, B4GALT2, KIF20A, STAB2, IFNA8, PAX9, WDR55, ADRB1, KYAT1,
CLEC5A, LGALS13, TPT1, PCDHGC3, PSPC1, MSC, IKZF1, LGI2, ENY2, CEP295, THYN1, SGK2, NDC1, EIF2B4, PLPPR3, RYR3, KIR2DL1, NTAQ1, GVINP1, HHIPL2, TYW1, ZNF253, NTAN1, MMD, AQP5,
PDE2A, RASSF1, CD81, SGCD, MRPS30, DNPH1, RNF144A, SFRP4, GNL3, TBC1D9B, ARCN1, TGIF1, CDH3, VEGFB, AGPAT4, PBRM1, SLC43A1, LOX, TAF6L, ZNF460, PTPRS, NUPR1, QPCTL, NEK9, KDSR,
RPL19, CASP6, FARS2, ZKSCAN7, CPNE7, MIPEP, PARD3, PRKN, CST8, SNHG32, FANCA, POLR1D, CIB1, TRAF6, SPART, GSDMD, PLS1, RPL37, DOC2A, ZNF623, SLC5A6, ARL6IP4, UNG, APBB3, ZBTB7C,
SRPX2, ACYP1, WRNIP1, SELENOP, RAMP1, BAD, MYL6B, ZNF358, PNMA1, TNN, ZNF264, ISOC1, RBFA, CCNH, RUSF1, POMGNT1, KLHDC4, YPEL1, CELF3, STAT5B, JADE3, SWAP70, ZNF695, GPR25, CAMK1G,
C21orf91, PLSCR4, SNAPC2, MYL5, EOLA2-DT, CCNA2, GNMT, FANCG, AGPS, TLX2, CCNA1, CCNJ, CALCB, PSORS1C1, ATP12A, GALT, DCX, HCRT, STK32B, FCGR3B, NEUROG3, GPR135, FAM182A, EIF2B2, SLC9A5,
ECE2, AP3S2, DNASE2B, TMEM45A, ARVCF, MED17, IL37, IK, CCNB1, KIF26B, TPD52L2, CREBZF, SOD2, NRGN, DDX11, ZNF442, FLI1, BET1L, CASP7, RECQL4, WSB2, HTR5A, ARL2, PCSK1, DENND5A,
NPAS2, CCL23, PRR5L, FMO2, RORA, CCKBR, AGO2, NUBP2, NEK2, NPRL2, MYRIP, DMWD, OR7C1, PRPF6, UBXN1, ACAD8, ZFP36L1, ELAVL3, PDE1B, PICALM, PHKA2, ATXN3, POLG, ITGAX, TLE6,
CENPM, SEMA3G, CKAP5, PARD6A, CES1P1, TTK, TRIM5, SLCO1A2, IL18, COQ6, SLC6A14, C2CD2, MYH11, DNASE1L2, ITGAV, MLH3, ABCC6, LINC00115, NSMAF, LPAR3, BRCA1, APH1B, ANKRD40, SH2D2A, COX7C,
ADRA2A, PGRMC2, JMJD7, SPIN1

Set: kasugamycin
